Organism: Homo sapiens
Source: Enrichr library LINCS L1000 Chem Pert
Set type: genes differentially expressed after treatment with a drug or compound
Resource: https://clue.io/

Up-regulated or higher (88):
- ABCA6 (ATP binding cassette subfamily A member 6)
- ABCE1 (ATP binding cassette subfamily E member 1)
- ACHE (acetylcholinesterase (Yt blood group))
- ACOT9 (acyl-CoA thioesterase 9)
- ADAR (adenosine deaminase RNA specific)
- ADCYAP1 (adenylate cyclase activating polypeptide 1)
- ADH5 (alcohol dehydrogenase 5 (class III), chi polypeptide)
- AKIRIN2-AS1
- AKR1C3 (aldo-keto reductase family 1 member C3)
- AKT3 (AKT serine/threonine kinase 3)
- APLNR (apelin receptor)
- APOE (apolipoprotein E)
- ATP6V0E1 (ATPase H+ transporting V0 subunit e1)
- ATXN2L (ataxin 2 like)
- C12orf43 (chromosome 12 open reading frame 43)
- C6orf47 (chromosome 6 open reading frame 47)
- CAPRIN1 (cell cycle associated protein 1)
- CASP10 (caspase 10)
- CCDC144A (coiled-coil domain containing 144A)
- CCNA2 (cyclin A2)
- CDC20 (cell division cycle 20)
- CFH (complement factor H)
- CHRNA2 (cholinergic receptor nicotinic alpha 2 subunit)
- CLN8 (CLN8 transmembrane ER and ERGIC protein)
- CNDP2 (carnosine dipeptidase 2)
- COLGALT2 (collagen beta(1-O)galactosyltransferase 2)
- COPZ2 (coat protein complex I subunit zeta 2)
- CPNE6 (copine 6)
- DAP (death associated protein)
- DBP (D-box binding PAR bZIP transcription factor)
- DDX31 (DEAD-box helicase 31)
- DICER1 (dicer 1, ribonuclease III)
- DLEC1 (DLEC1 cilia and flagella associated protein)
- DNAH3 (dynein axonemal heavy chain 3)
- DPM2 (dolichyl-phosphate mannosyltransferase subunit 2, regulatory)
- DPT (dermatopontin)
- DSG2 (desmoglein 2)
- DUSP22 (dual specificity phosphatase 22)
- EHD4 (EH domain containing 4)
- ESYT1 (extended synaptotagmin 1)
- ETAA1 (ETAA1 activator of ATR kinase)
- ETV2 (ETS variant transcription factor 2)
- EXOG (exo/endonuclease G)
- FAM50A (family with sequence similarity 50 member A)
- FBXL12 (F-box and leucine rich repeat protein 12)
- FBXO24 (F-box protein 24)
- FIS1 (fission, mitochondrial 1)
- FOXC2 (forkhead box C2)
- GAPDH (glyceraldehyde-3-phosphate dehydrogenase)
- GHR (growth hormone receptor)
- GNL3L (G protein nucleolar 3 like)
- GOLGA2 (golgin A2)
- GTPBP8 (GTP binding protein 8)
- H2BC21 (H2B clustered histone 21)
- H2BC8 (H2B clustered histone 8)
- HIC2 (HIC ZBTB transcriptional repressor 2)
- HSP90B1 (heat shock protein 90 beta family member 1)
- ID4 (inhibitor of DNA binding 4)
- IGF1R (insulin like growth factor 1 receptor)
- IGHM (immunoglobulin heavy constant mu)
- IMPG1 (interphotoreceptor matrix proteoglycan 1)
- INO80B (INO80 complex subunit B)
- ITGB6 (integrin subunit beta 6)
- JAG2 (jagged canonical Notch ligand 2)
- KATNA1 (katanin catalytic subunit A1)
- KCNK10 (potassium two pore domain channel subfamily K member 10)
- KLF3-AS1 (KLF3 antisense RNA 1)
- LHX1 (LIM homeobox 1)
- MAP3K11 (mitogen-activated protein kinase kinase kinase 11)
- NPR2 (natriuretic peptide receptor 2)
- NTRK2 (neurotrophic receptor tyrosine kinase 2)
- OSBPL7 (oxysterol binding protein like 7)
- PECR (peroxisomal trans-2-enoyl-CoA reductase)
- PKP3 (plakophilin 3)
- PLS1 (plastin 1)
- PMM2 (phosphomannomutase 2)
- PRR14 (proline rich 14)
- PRR5 (proline rich 5)
- PTK2B (protein tyrosine kinase 2 beta)
- PTPRC (protein tyrosine phosphatase receptor type C)
- RAB14 (RAB14, member RAS oncogene family)
- RBM6 (RNA binding motif protein 6)
- RELB (RELB proto-oncogene, NF-kB subunit)
- SNHG20 (small nucleolar RNA host gene 20)
- TATDN2 (TatD DNase domain containing 2)
- TTC23 (tetratricopeptide repeat domain 23)
- UGDH (UDP-glucose 6-dehydrogenase)
- VPS26C (VPS26 endosomal protein sorting factor C)

Down-regulated or lower (20):
- FKBP4 (FKBP prolyl isomerase 4)
- ARHGAP25 (Rho GTPase activating protein 25)
- EED (embryonic ectoderm development)
- EIF4EBP1 (eukaryotic translation initiation factor 4E binding protein 1)
- RPS6 (ribosomal protein S6)
- MRPL19 (mitochondrial ribosomal protein L19)
- TGFBR2 (transforming growth factor beta receptor 2)
- ASGR2 (asialoglycoprotein receptor 2)
- IFNA2 (interferon alpha 2)
- PDIA6 (protein disulfide isomerase family A member 6)
- DDX19A (DEAD-box helicase 19A)
- PDE4DIP (phosphodiesterase 4D interacting protein)
- ASGR1 (asialoglycoprotein receptor 1)
- IGFBP2 (insulin like growth factor binding protein 2)
- UBE2L6 (ubiquitin conjugating enzyme E2 L6)
- GUCY1A2 (guanylate cyclase 1 soluble subunit alpha 2)
- TUBB6 (tubulin beta 6 class V)
- DUSP3 (dual specificity phosphatase 3)
- HFE (homeostatic iron regulator)
- KIF14 (kinesin family member 14)

Set: CPC020 MCF7 24H-BRD-K02562327-10.0
